BRD-A25775766_-666_HT29_6.0_h_10.0_um
Homo sapiens, Harmonizome dataset LINCS L1000 CMAP Signatures of Differentially Expressed Genes for Small Molecules

Set type: small molecule perturbation
Association: gene-small molecule associations by differential expression of gene following small molecule perturbation
Measurement: gene expression by L1000 assay

Increased expression (37):
BAG3, POPDC3, GPM6B, IGFBP5, HSPA8, RAD51C, DSP, PBX3, ECM1, COMP, PHACTR2, AKR1C2, DNAJA1, HSPA1A, HMOX1, TXNRD1, UGDH, TUBB2A, JUNB, CDKN1A, FOSL1, GLS, ODC1, EZR, AKR1C1,
AKR1B10, GPRC5A, IGL, SLC7A11, FLRT2, ALDH1A3, NPC1, KRT6B, PHLDA1, GABPB1, SQSTM1, S100A7

Decreased expression (51):
- 1060P11.3
- ABLIM1 (actin binding LIM protein 1)
- ADH1B (alcohol dehydrogenase 1B (class I), beta polypeptide)
- ADIRF (adipogenesis regulatory factor)
- AGTR1 (angiotensin II receptor type 1)
- ANXA4 (annexin A4)
- B3GNT1
- BCL6 (BCL6 transcription repressor)
- CAMK2N1 (calcium/calmodulin dependent protein kinase II inhibitor 1)
- CHRDL1 (chordin like 1)
- CYFIP2 (cytoplasmic FMR1 interacting protein 2)
- CYP3A5 (cytochrome P450 family 3 subfamily A member 5)
- DGKZ (diacylglycerol kinase zeta)
- DHRS2 (dehydrogenase/reductase 2)
- FBXO9 (F-box protein 9)
- FGFR3 (fibroblast growth factor receptor 3)
- FHL1 (four and a half LIM domains 1)
- GATA2 (GATA binding protein 2)
- GSDMB (gasdermin B)
- GTF3A (general transcription factor IIIA)
- HOPX (HOP homeobox)
- HOXB7 (homeobox B7)
- HSD17B11 (hydroxysteroid 17-beta dehydrogenase 11)
- IRS2 (insulin receptor substrate 2)
- KRT7 (keratin 7)
- MAOA (monoamine oxidase A)
- MMP7 (matrix metallopeptidase 7)
- PDXK (pyridoxal kinase)
- PIK3C2B (phosphatidylinositol-4-phosphate 3-kinase catalytic subunit type 2 beta)
- PPARG (peroxisome proliferator activated receptor gamma)
- PROM1 (prominin 1)
- PRR15L (proline rich 15 like)
- PRUNE2 (prune homolog 2 with BCH domain)
- PTGDS (prostaglandin D2 synthase)
- PTGER4 (prostaglandin E receptor 4)
- RAMP1 (receptor activity modifying protein 1)
- RGS2 (regulator of G protein signaling 2)
- RPS4Y1 (ribosomal protein S4 Y-linked 1)
- SERPING1 (serpin family G member 1)
- SLC3A1 (solute carrier family 3 member 1)
- SORL1 (sortilin related receptor 1)
- SPINK2 (serine peptidase inhibitor Kazal type 2)
- SPON2 (spondin 2)
- TCF4 (transcription factor 4)
- TFPI (tissue factor pathway inhibitor)
- TMEM123 (transmembrane protein 123)
- TMT1A (thiol methyltransferase 1A)
- TNFSF10 (TNF superfamily member 10)
- TRIB2 (tribbles pseudokinase 2)
- TUBA4A (tubulin alpha 4a)
- UGT2B28 (UDP glucuronosyltransferase family 2 member B28)
